Organism: Homo sapiens
Source: Harmonizome dataset Tahoe Therapeutics Tahoe 100M Perturbation Atlas
Set type: drug perturbation
Association: gene-drug perturbation associations by differential expression of gene following drug perturbation
Measurement: gene expression by RNA-seq

Increased expression (100):
- PSD3 (pleckstrin and Sec7 domain containing 3)
- KRT18 (keratin 18)
- MT2A (metallothionein 2A)
- TMSB10 (thymosin beta 10)
- CXCL8 (C-X-C motif chemokine ligand 8)
- SERPINE1 (serpin family E member 1)
- DST (dystonin)
- HSP90AA1 (heat shock protein 90 alpha family class A member 1)
- MACF1 (microtubule actin crosslinking factor 1)
- FLNB (filamin B)
- LDHA (lactate dehydrogenase A)
- IMMP2L (inner mitochondrial membrane peptidase subunit 2)
- MT1X (metallothionein 1X)
- TP63 (tumor protein p63)
- VIM (vimentin)
- TXNRD1 (thioredoxin reductase 1)
- RGS4 (regulator of G protein signaling 4)
- PODXL (podocalyxin like)
- SEMA3A (semaphorin 3A)
- RAI1 (retinoic acid induced 1)
- CMIP (c-Maf inducing protein)
- SDCCAG8 (SHH signaling and ciliogenesis regulator SDCCAG8)
- SMURF2 (SMAD specific E3 ubiquitin protein ligase 2)
- PRDX1 (peroxiredoxin 1)
- PDE10A (phosphodiesterase 10A)
- ASAP2 (ArfGAP with SH3 domain, ankyrin repeat and PH domain 2)
- ASAP1 (ArfGAP with SH3 domain, ankyrin repeat and PH domain 1)
- TNFRSF6B (TNF receptor superfamily member 6b)
- ANXA2 (annexin A2)
- CFAP299 (cilia and flagella associated protein 299)
- SRGAP1 (SLIT-ROBO Rho GTPase activating protein 1)
- TFPI (tissue factor pathway inhibitor)
- NPAS2 (neuronal PAS domain protein 2)
- UAP1 (UDP-N-acetylglucosamine pyrophosphorylase 1)
- RAPH1 (Ras association (RalGDS/AF-6) and pleckstrin homology domains 1)
- SDK1 (sidekick cell adhesion molecule 1)
- EZR (ezrin)
- APP (amyloid beta precursor protein)
- TM4SF1 (transmembrane 4 L six family member 1)
- AREG (amphiregulin)
- ERRFI1 (ERBB receptor feedback inhibitor 1)
- NT5E (5'-nucleotidase ecto)
- ZFP36L1 (ZFP36 like 1 zinc finger CCCH-type)
- DPYSL2 (dihydropyrimidinase like 2)
- RPL3 (ribosomal protein L3)
- RAP2B (RAP2B, member of RAS oncogene family)
- RABGEF1 (RAB guanine nucleotide exchange factor 1)
- PHLDA1 (pleckstrin homology like domain family A member 1)
- ACTG1 (actin gamma 1)
- SIPA1L3 (signal induced proliferation associated 1 like 3)
- DPYD (dihydropyrimidine dehydrogenase)
- CADM2 (cell adhesion molecule 2)
- RPL19 (ribosomal protein L19)
- CSMD3 (CUB and Sushi multiple domains 3)
- CAPRIN2 (caprin family member 2)
- MYL12A (myosin light chain 12A)
- NAV1 (neuron navigator 1)
- PTPRF (protein tyrosine phosphatase receptor type F)
- KRT8 (keratin 8)
- RAB7A (RAB7A, member RAS oncogene family)
- PYGL (glycogen phosphorylase L)
- ZEB1 (zinc finger E-box binding homeobox 1)
- SAMD4A (sterile alpha motif domain containing 4A)
- COL5A2 (collagen type V alpha 2 chain)
- RPL23 (ribosomal protein L23)
- TPM4 (tropomyosin 4)
- S100A6 (S100 calcium binding protein A6)
- RAB27B (RAB27B, member RAS oncogene family)
- SET (SET nuclear proto-oncogene)
- LRRFIP1 (LRR binding FLII interacting protein 1)
- SLC39A10 (solute carrier family 39 member 10)
- HDLBP (high density lipoprotein binding protein)
- HLA-B (major histocompatibility complex, class I, B)
- ZBTB38 (zinc finger and BTB domain containing 38)
- RPL18A (ribosomal protein L18a)
- RPS4X (ribosomal protein S4 X-linked)
- SP100 (SP100 nuclear body protein)
- PTPN12 (protein tyrosine phosphatase non-receptor type 12)
- RPL36 (ribosomal protein L36)
- NEK10 (NIMA related kinase 10)
- RUNX1 (RUNX family transcription factor 1)
- TXNIP (thioredoxin interacting protein)
- S100A11 (S100 calcium binding protein A11)
- CXCL1 (C-X-C motif chemokine ligand 1)
- RPL12 (ribosomal protein L12)
- MT1E (metallothionein 1E)
- ACTN1 (actinin alpha 1)
- SERBP1 (SERPINE1 mRNA binding protein 1)
- EGR1 (early growth response 1)
- RPS3 (ribosomal protein S3)
- EIF4G1 (eukaryotic translation initiation factor 4 gamma 1)
- BNIP3L (BCL2 interacting protein 3 like)
- MTHFD1L (methylenetetrahydrofolate dehydrogenase (NADP+ dependent) 1 like)
- ARHGAP29 (Rho GTPase activating protein 29)
- CD44 (CD44 molecule (IN blood group))
- PRG2 (proteoglycan 2, pro eosinophil major basic protein)
- FER (FER tyrosine kinase)
- TGM2 (transglutaminase 2)
- AGAP1 (ArfGAP with GTPase domain, ankyrin repeat and PH domain 1)
- BICD1 (BICD cargo adaptor 1)

Decreased expression (100):
- PTMA (prothymosin alpha)
- HSPA5 (heat shock protein family A (Hsp70) member 5)
- GAPDH (glyceraldehyde-3-phosphate dehydrogenase)
- ERO1A (endoplasmic reticulum oxidoreductase 1 alpha)
- CENPF (centromere protein F)
- TOP2A (DNA topoisomerase II alpha)
- SPAG9 (sperm associated antigen 9)
- SCD (stearoyl-CoA desaturase)
- KDM3A (lysine demethylase 3A)
- NUCKS1 (nuclear casein kinase and cyclin dependent kinase substrate 1)
- NAMPT (nicotinamide phosphoribosyltransferase)
- MKI67 (marker of proliferation Ki-67)
- ZNF292 (zinc finger protein 292)
- GPRC5A (G protein-coupled receptor class C group 5 member A)
- PNISR (PNN interacting serine and arginine rich protein)
- ARL6IP1 (ARL6 interacting reticulophagy regulator 1)
- RPL35A (ribosomal protein L35a)
- SMC4 (structural maintenance of chromosomes 4)
- ARID4B (AT-rich interaction domain 4B)
- PPP2R2A (protein phosphatase 2 regulatory subunit Balpha)
- KMT2E (lysine methyltransferase 2E (inactive))
- RBM39 (RNA binding motif protein 39)
- TUBB4B (tubulin beta 4B class IVb)
- NUP58 (nucleoporin 58)
- TNFRSF10D (TNF receptor superfamily member 10d)
- PTP4A2 (protein tyrosine phosphatase 4A2)
- SRPK2 (SRSF protein kinase 2)
- TRA2A (transformer 2 alpha homolog)
- ECT2 (epithelial cell transforming 2)
- TUBB (tubulin beta class I)
- XPO1 (exportin 1)
- ANLN (anillin, actin binding protein)
- ANXA1 (annexin A1)
- SBF2 (SET binding factor 2)
- ZMYND8 (zinc finger MYND-type containing 8)
- HSP90B1 (heat shock protein 90 beta family member 1)
- TMEM123 (transmembrane protein 123)
- PKM (pyruvate kinase M1/2)
- MARCHF6 (membrane associated ring-CH-type finger 6)
- TPX2 (TPX2 microtubule nucleation factor)
- DYRK1A (dual specificity tyrosine phosphorylation regulated kinase 1A)
- HMGB2 (high mobility group box 2)
- WSB1 (WD repeat and SOCS box containing 1)
- CKAP5 (cytoskeleton associated protein 5)
- POLR2A (RNA polymerase II subunit A)
- KMT2C (lysine methyltransferase 2C)
- FNIP1 (folliculin interacting protein 1)
- STAG2 (STAG2 cohesin complex component)
- UHRF2 (ubiquitin like with PHD and ring finger domains 2)
- OGA (O-GlcNAcase)
- MARK3 (microtubule affinity regulating kinase 3)
- MLLT10 (MLLT10 histone lysine methyltransferase DOT1L cofactor)
- TFRC (transferrin receptor)
- USP34 (ubiquitin specific peptidase 34)
- ASPM (assembly factor for spindle microtubules)
- CALM2 (calmodulin 2)
- VCL (vinculin)
- TBL1XR1 (TBL1X/Y related 1)
- P4HA1 (prolyl 4-hydroxylase subunit alpha 1)
- ADGRG6 (adhesion G protein-coupled receptor G6)
- NCOR1 (nuclear receptor corepressor 1)
- CKAP2 (cytoskeleton associated protein 2)
- MNAT1 (MNAT1 component of CDK activating kinase)
- WDR45B (WD repeat domain 45B)
- WWTR1 (WW domain containing transcription regulator 1)
- USP9X (ubiquitin specific peptidase 9 X-linked)
- CDK19 (cyclin dependent kinase 19)
- KHDRBS1 (KH RNA binding domain containing, signal transduction associated 1)
- EPRS1 (glutamyl-prolyl-tRNA synthetase 1)
- ZFR (zinc finger RNA binding protein)
- XPO7 (exportin 7)
- HIF1A (hypoxia inducible factor 1 subunit alpha)
- HNRNPU (heterogeneous nuclear ribonucleoprotein U)
- RBM33 (RNA binding motif protein 33)
- TMEM41B (transmembrane protein 41B)
- R3HDM1 (R3H domain containing 1)
- VMP1 (vacuole membrane protein 1)
- ARF1 (ARF GTPase 1)
- PHIP (PHIP subunit of CUL4-Ring ligase complex)
- STRN3 (striatin 3)
- TRPM7 (transient receptor potential cation channel subfamily M member 7)
- NCAPD2 (non-SMC condensin I complex subunit D2)
- UBR5 (ubiquitin protein ligase E3 component n-recognin 5)
- PHC3 (polyhomeotic homolog 3)
- HNRNPK (heterogeneous nuclear ribonucleoprotein K)
- RSRC2 (arginine and serine rich coiled-coil 2)
- ASH1L (ASH1 like histone lysine methyltransferase)
- TUBA1B (tubulin alpha 1b)
- LUC7L2 (LUC7 like 2, pre-mRNA splicing factor)
- PCM1 (pericentriolar material 1)
- DHX9 (DExH-box helicase 9)
- CLTC (clathrin heavy chain)
- PTBP2 (polypyrimidine tract binding protein 2)
- MIS18BP1 (MIS18 binding protein 1)
- SRGN (serglycin)
- EIF3E (eukaryotic translation initiation factor 3 subunit E)
- B4GALT5 (beta-1,4-galactosyltransferase 5)
- TPR (translocated promoter region, nuclear basket protein)
- PTK2 (protein tyrosine kinase 2)
- MATR3 (matrin 3)

Gene set: vincristine_MIA PaCa-2
vincristine perturbation in MIA PaCa-2 cell line (Tahoe Therapeutics)
